MCF7 DACINOSTAT 10UM 24H
Homo sapiens, Enrichr library Sciplex Drug Perturbation Signatures 2025

Set type: genes differentially expressed after treatment with a drug or compound
Resource: https://jaspar.elixir.no/

Up-regulated or higher (499):
ABHD3, ABTB2, ABTB3, ACAD10, ACADSB, ACAP2, ACLY, ACOT7, ACSBG1, ACSL3, ACSS2, ACTG1, ADAMTS17, ADAMTS6, AGBL4, AGMO, AGTPBP1, AKAP13, ALDH3A2, ALDOC, APLP2, ARHGAP26, ARHGAP9, ARIH1, ARL13B,
ARL15, ARL6IP1, ARL8B, ARMH1, ARRDC4, ATF7IP2, ATG4B, ATP1B2, ATP1B3, ATP2B4, ATP6AP2, ATP6V0A1, ATP6V0D1, ATP6V1A, ATP6V1C1, ATP6V1D, ATP6V1H, ATRN, BAIAP3, BBS9, BCAS2, BCKDHB, BOLA1, BSG, C1S,
CACUL1, CADM2, CALM1, CALN1, CALR, CALU, CBFA2T2, CCDC47, CCDC88A, CCNYL1, CCS, CCSER2, CD81, CDKL5, CEACAM20, CEP112, CEP128, CERS6, CFAP299, CGREF1, CHKA, CHPF, CLCN3, CLEC16A, CLEC4C,
CLIP2, CLPTM1, CLTCL1, CLU, CMSS1, CNNM2, COG5, COL26A1, COPE, CORO1C, COTL1, COX6A1, CPEB4, CPED1, CPM, CREB3L2, CRISPLD2, CYP46A1, CYP4F2, CYTH3, DACH2, DAD1, DCAF7, DCXR, DDIT3,
DENND2C, DENND4A, DFFA, DHCR7, DHRS2, DHX57, DNAH12, DNAH3, DNAI1, DNAJC1, DOCK4, DPF3, DPM1, DUS2, DYNLL2, EDA, EDEM3, EEFSEC, EGFL7, EIF2B3, EIF2S1, EIF4EBP2, EIF5B, ELMO1, ELOVL5,
EML4, ENOX1, ENPP2, ENTREP2, EPB41L2, EPB41L5, EPPK1, ERBB4, ERGIC2, ERN1, ERP44, ETV7, EXOC6B, EXT1, EXTL3, FAM117A, FAM13B, FAM234A, FAM91A1, FAR1, FARSB, FBH1, FBXL2, FBXO33, FDFT1,
FER, FGD6, FGF12, FIRRM, FMN1, FMNL2, FRMD5, FRYL, FSTL5, FTCD, FUCA1, FXR1, GABRB3, GATAD2B, GBP2, GCAT, GCDH, GCLC, GCNT2, GDE1, GDPD1, GLCE, GLS2, GM2A, GMCL1,
GNG7, GNS, GOLM2, GPATCH2L, GPR137C, GPR155, GRB2, GRN, GTF2B, H1-0, H2AC6, H2BC15, H2BC5, H2BC8, H3-3B, H3C12, H3C4, H4C8, HABP4, HEATR5A, HERC1, HIP1, HLTF, HMGCR, HMGCS1,
HOMER1, HSD17B11, HSP90AA1, HSP90B1, HYCC1, HYCC2, IDH1, IDI1, IFT88, INPP5A, INPP5F, INSIG1, IRGM, ITM2C, ITPR1, JPT1, KCNAB1, KDM5B, KIAA0586, KIDINS220, KIF3A, KIF3B, KIF5C, KLHL13, KLHL28,
KNTC1, KPNA2, KPNA4, KTN1, L2HGDH, LAMP2, LDAF1, LDLR, LGMN, LIMA1, LMBR1, LMTK2, LMTK3, LOC112694756, LPCAT3, LPIN1, LRPPRC, MACROD2, MAGT1, MAP3K13, MAP3K3, MAPK8, MAPRE2, MARCHF6, MARK3,
MAX, MCCC1, MED9, METAP2, MFSD8, MICA, MICAL3, MICALL2, MINDY3, MKNK1, MLF1, MLLT3, MORF4L1, MPP2, MUSK, MYO9A, NARS2, NBEA, NBEAL1, NCAM1, NCOA3, NDUFA2, NDUFV3, NEK1, NFU1,
NME7, NOSIP, NPC1, NPC2, NPTN, NR6A1, NRXN3, NSMCE2, NUBPL, NUCB1, NXN, ORC4, ORMDL2, OSBPL8, OTUD7A, OTULINL, P4HA1, P4HB, PABPC1, PAG1, PANK3, PARP16, PARP4, PCBP3, PCDH9,
PCLO, PCNX4, PCYOX1, PEAK1, PGM2L1, PHF14, PIAS1, PIBF1, PIK3C2A, PIK3R4, PILRA, PITPNA, PITRM1, PKM, PKNOX2, PLCG2, PLD3, PLEKHB2, PLEKHH2, PLEKHM3, PMEL, POLG2, POLR2L, PPARD, PPFIA1,
PPHLN1, PPM1D, PPM1E, PPP1R13B, PPP1R3A, PPP4R4, PRDX1, PRIM2, PRKCA, PSMD6, PTGES2, PTPN1, PTPRN2, R3HCC1, RAB7A, RABGAP1L, RAD51B, RAD51C, RALGAPA2, RANBP10, RARS1, RB1CC1, RBBP5, REEP6, RERE,
RILPL2, RNASE7, RNF114, RNF19A, RNF216, RNFT1, RNFT2, ROBO1, RORA, RPL28, RPL3L, RPS18, RPS21, RPS5, RSU1, RTF2, RTN3, RYBP, SBF2, SBNO1, SCD, SCGB1D1, SCPEP1, SEC22A, SEL1L,
SELENOP, SEMA4D, SENP5, SEPTIN6, SETX, SFTPA2, SGPL1, SH3GL3, SIRT2, SKIC3, SKP1, SLC16A10, SLC19A1, SLC23A1, SLC25A21, SLC30A9, SLC31A1, SLC35D4, SLC35F4, SLC45A4, SLC4A8, SLC9A1, SLCO2B1, SLIT2, SMYD3,
SNAPC1, SND1, SNX29, SOAT1, SORBS1, SORT1, SPAG9, SPATA17, SPG7, SPTAN1, SQLE, SQSTM1, SREBF1, SRRM3, SSBP2, SSR1, STAT1, STAT3, SUFU, SUN1, SYAP1, SYNGR1, TAF3, TAOK3, TASP1,
TBC1D16, TCN2, TENM1, TESK2, TEX14, TEX2, TIMP3, TM7SF2, TMBIM6, TMEM135, TMEM260, TMOD2, TMPRSS9, TMTC2, TNFRSF10B, TNIK, TNIP2, TOM1L2, TOP1, TOR1AIP2, TOX4, TP53BP1, TP63, TRHDE, TRIM2,
TRIM37, TTBK2, TUBA1A, TUBD1, TXNDC16, TXNIP, TXNRD1, TYW1B, UBA52, UBAP2, UBB, UBE2H, UBE4A, UBL4A, UBR3, UGGT1, ULK4, USP15, USP49, USP8, USP9X, VCL, VDAC2, VPS53, VPS8,
WDPCP, WDR26, WDR37, WDR44, WDR47, WDR70, WIPI1, WSCD1, XPR1, XRRA1, YPEL2, YWHAG, ZBTB20, ZBTB43, ZCCHC14, ZER1, ZFP90, ZHX3, ZKSCAN1, ZKSCAN5, ZNF280C, ZNF778, ZSCAN23, ZSWIM6

Down-regulated or lower (499):
ABHD2 ACBD6 ACTN1 ACTN4 ADAMTS19 ADCY1 ADCY9 ADGRG6 ADNP AGAP1 AGO2 AGR2 AHNAK AK1 AKAP9 ALCAM AMZ1 ANK3 ANKRD11 ANKRD17 ANP32B ANXA2 AOPEP APBB2 APP
APPBP2 AREG ARFGEF1 ARHGAP10 ARHGAP35 ARID1A ARID1B ARID2 ARID4B ARSG ASAP2 ASH1L ASPM ATAD2 ATAD2B ATP8B1 ATP9A ATRX ATXN1 ATXN2 ATXN7 ATXN7L1 AVL9 B4GALT1 BAZ1A
BAZ1B BAZ2B BCAS1 BCAS3 BCAS4 BCL2 BICD1 BIRC6 BMP7 BMPR1A BMPR2 BPTF BRIP1 BRWD1 BTBD7 CA12 CACNG4 CALCR CBX5 CCDC170 CCND1 CCNY CCSER1 CD63 CDV3
CELSR1 CELSR2 CHD4 CHD6 CHD9 CLDN3 CLIP1 CNKSR3 COBLL1 COL4A5 COP1 COX6C CPA6 CREBBP CSDE1 CTBP2 CTCF CTNNA1 CTNND2 CTSD CUEDC1 CUL3 CUX1 CXXC5 CYB561
CYRIB DCDC2 DDAH1 DDX17 DDX6 DENND1A DGKH DIAPH2 DICER1 DIDO1 DIP2B DIP2C DLG1 DLG5 DNMBP DOCK1 DSCAM DSPP DST DTNA ECPAS EEIG1 EHMT1 EIF2AK2 EIF3A
EIF4B EIF4G1 EIF4G3 ELAPOR1 ELOF1 ELP2 EMP2 ENO1 ENOSF1 EPHA4 EPS15L1 ERBB3 ERBIN ESR1 ESRP1 EVL EXOC4 FAM120A FBXL17 FBXO11 FGF13 FLNB FNBP4 FOXA1 FOXO3
FOXP1 FUT8 FXYD3 FZR1 GAPDH GATA3 GFRA1 GNA14 GNAQ GNAS GNB1 GNGT1 GPC6 GPRC5A GREB1 GREB1L GRHL2 GSE1 GTF2I GTF2IRD1 HACD2 HACD3 HDGF HDGFL3 HECTD1
HECW2 HIF1A HIPK2 HMCN1 HMGB1 HNRNPF HNRNPUL1 HS3ST3A1 HS6ST3 HSPB1 HUWE1 IGF1R IGFBP4 IGFBP5 INPP4B IQANK1 IQGAP1 IRS1 ITGAV ITGB4 ITGB5 ITPRID2 JARID2 JMJD1C JUP
KANSL1 KAT6B KAZN KDM2A KDM3B KIF13A KMT5B KPNB1 KRT18 KRT19 KRT8 KYNU LARGE1 LARP1 LDLRAD4 LGALS3 LLGL2 LONRF2 LPCAT1 LPP LRBA LRCH1 LRP10 LRP1B LRRFIP1
LSM14A LYPD6B MACF1 MACROD1 MALRD1 MAML3 MAP3K1 MAP3K20 MAP4 MAP4K3 MAP7 MAST4 MB21D2 MBNL1 MDM2 MED13 MED13L MKI67 MLLT10 MLPH MREG MROH1 MSI2 MTCL2 MTDH
MYH9 MYO1B MYO5C MYO6 MYOF NAALADL2 NAV1 NCKAP5 NCOA2 NCOR1 NCOR2 NEBL NECAB1 NECTIN2 NF1 NFIB NHERF1 NHS NHSL1 NIPBL NMD3 NOS1AP NPAS3 NPEPPS NPNT
NR2F2 NRCAM NRG3 NRIP1 NRP1 NSD1 NSD2 NT5C2 NUCKS1 NXNL2 OPA3 OSBPL10 PACS1 PAN3 PAPSS2 PARD3 PARD3B PARD6B PATJ PAWR PBX1 PBX3 PCED1B PCSK6 PDE8A
PDS5A PDS5B PDXK PDZRN3 PERP PFN1 PGR PHACTR2 PHC3 PHIP PIEZO1 PIK3R1 PITPNC1 PKN2 PKP4 PLCB1 PLEKHA5 PLEKHA7 PLXDC2 PMEPA1 PPP2R5E PRKCE PRLR PRR11 PRRC2B
PRRC2C PTBP2 PTK2 PTMA PTPRA PTPRF PTPRG PTPRJ PTPRK PUM2 PXDN QKI R3HDM2 RAB22A RAB31 RABL6 RBM39 RBM47 RBPMS RDX RERG REV3L RFX7 RGS6 RHOBTB3
RHPN2 RMND1 RNASE12 RNASE3 RNF115 RPL15 RPL30 RPRD2 RPS11 RPS6KB1 RPS8 RSF1 RUNX1 S100A10 SACK1B SASH1 SCAF11 SCUBE2 SDK1 SEMA3C SENP6 SEPTIN9 SERPINA3 SET SETD2
SGCG SGMS1 SH3BP5 SH3D19 SHANK2 SHISA9 SIDT1 SIPA1L1 SKA2 SKIL SLC24A3 SLC25A25 SLC38A1 SLC39A6 SLC6A14 SLC7A2 SLCO3A1 SLTM SMAD3 SMARCA4 SMARCC1 SMC4 SMIM14 SMIM44 SOS1
SOS2 SPATS2 SPIDR SPOPL SPPL2A SPTBN1 SPTSSB SRGAP1 SRRM2 SRSF4 STAG2 STARD13 STC2 STRN3 SULF2 SVIL SYNE2 SYT1 SYTL2 TACC1 TANC2 TAOK1 TBC1D5 TBC1D9 TBL1X
TBL1XR1 TCF12 TCF25 TENM3 TET2 TET3 TFF1 THBS1 THOC7 THRB THSD4 TJP1 TLK1 TLK2 TMCC1 TMEM150C TMEM164 TMEM64 TMOD3 TMPRSS4 TNRC18 TOP2A TOP6BL TP53 TPD52
TPD52L1 TPM4 TPT1 TRIM33 TRIM56 TRIO TRIP12 TRPM7 TRPS1 TSC22D1 TUBA1B TUBB UBE2E1 UBE2R2 UBE4B UBR5 UBTF UGDH UNK USP3 USP32 USP34 UTRN VAV2 VAV3
VGLL4 VPS13B WAC WASF2 WDFY3 WWC1 WWOX WWP1 XBP1 XIAP XPO1 XRCC5 YWHAE YWHAZ ZFHX3 ZFR ZHX2 ZMYM2 ZMYND11 ZMYND8 ZNF148 ZNF609 ZNF652 ZNRF1
